Clobetasol propionate_MIA PaCa-2
Homo sapiens, Harmonizome dataset Tahoe Therapeutics Tahoe 100M Perturbation Atlas

Clobetasol propionate perturbation in MIA PaCa-2 cell line (Tahoe Therapeutics)

Set type: drug perturbation
Association: gene-drug perturbation associations by differential expression of gene following drug perturbation
Measurement: gene expression by RNA-seq

Increased expression (100):
DLG1 MT2A TOP1 AHNAK MT1X MT1E FKBP5 CANX SRGAP1 IMMP2L TANC2 PABPC1 ZMYND8 ZBTB38 TMSB4X TMEM123 SEMA3A TXNIP EPHA4 SRGN DPYD PGK1 EHBP1 GARS1 CADM2
HDAC9 CALR TSC22D1 EXOC4 CFAP299 PTPRF APP ITGB4 RAD50 ESYT2 TTC3 STXBP5 LARS1 ANKRD28 AHNAK2 ARHGAP12 HSP90AB1 MBNL2 DNER ZDHHC14 ZC3HAV1 HDLBP EGFR GNPDA1 DYNC2I1
EEF2 SLC25A36 BCAS3 IFIT2 UBE2E3 ADGRG6 LDHA MKNK2 PHF14 LPP TBC1D5 EFNA5 SYT1 ATF7IP PATJ WDR27 MYC CDK6 MAT2A LMAN1 THOC2 MTCL1 ANKRD50 EIF2S2 RSL1D1
EPB41 MDN1 CD109 RABGAP1L HSPD1 AARS1 HDAC8 THSD4 RIGI IARS1 LARP1 DDIT4 GCLM TOMM20 KLF9 ZKSCAN1 ANXA2 RHBDD1 NSD1 SLC38A2 ALDH7A1 BPTF SUPT3H YARS1 DOCK11

Decreased expression (100):
- GAPDH (glyceraldehyde-3-phosphate dehydrogenase)
- TM4SF1 (transmembrane 4 L six family member 1)
- KMT2E (lysine methyltransferase 2E (inactive))
- POTEF (POTE ankyrin domain family member F)
- ERRFI1 (ERBB receptor feedback inhibitor 1)
- DST (dystonin)
- SLC4A7 (solute carrier family 4 member 7)
- SPAG9 (sperm associated antigen 9)
- RPS2 (ribosomal protein S2)
- PTMA (prothymosin alpha)
- ITGB1 (integrin subunit beta 1)
- TXNRD1 (thioredoxin reductase 1)
- HLA-B (major histocompatibility complex, class I, B)
- PSD3 (pleckstrin and Sec7 domain containing 3)
- WWTR1 (WW domain containing transcription regulator 1)
- TPT1 (tumor protein, translationally-controlled 1)
- GPRC5A (G protein-coupled receptor class C group 5 member A)
- ADAM17 (ADAM metallopeptidase domain 17)
- CAPRIN2 (caprin family member 2)
- RPS6 (ribosomal protein S6)
- NFAT5 (nuclear factor of activated T cells 5)
- PTPN12 (protein tyrosine phosphatase non-receptor type 12)
- RTN4 (reticulon 4)
- JMJD1C (jumonji domain containing 1C)
- LOXL2 (lysyl oxidase like 2)
- USP34 (ubiquitin specific peptidase 34)
- GBE1 (1,4-alpha-glucan branching enzyme 1)
- ARHGAP5 (Rho GTPase activating protein 5)
- BNIP3L (BCL2 interacting protein 3 like)
- ATP2B4 (ATPase plasma membrane Ca2+ transporting 4)
- LOC112694756 (uncharaterized LOC112694756)
- HSP90AA1 (heat shock protein 90 alpha family class A member 1)
- TMEM41B (transmembrane protein 41B)
- VMP1 (vacuole membrane protein 1)
- RPS12 (ribosomal protein S12)
- SDK1 (sidekick cell adhesion molecule 1)
- RPS19 (ribosomal protein S19)
- MARK3 (microtubule affinity regulating kinase 3)
- NPM1 (nucleophosmin 1)
- EEF1A1 (eukaryotic translation elongation factor 1 alpha 1)
- YWHAQ (tyrosine 3-monooxygenase/tryptophan 5-monooxygenase activation protein theta)
- TRIO (trio Rho guanine nucleotide exchange factor)
- SERPINE1 (serpin family E member 1)
- RRM2 (ribonucleotide reductase regulatory subunit M2)
- RPL37A (ribosomal protein L37a)
- FMNL2 (formin like 2)
- HSPA8 (heat shock protein family A (Hsp70) member 8)
- ERO1A (endoplasmic reticulum oxidoreductase 1 alpha)
- MACF1 (microtubule actin crosslinking factor 1)
- CDCP1 (CUB domain containing protein 1)
- PDE10A (phosphodiesterase 10A)
- RPL36 (ribosomal protein L36)
- RPLP2 (ribosomal protein lateral stalk subunit P2)
- TBL1XR1 (TBL1X/Y related 1)
- USP12 (ubiquitin specific peptidase 12)
- PRDX1 (peroxiredoxin 1)
- EZR (ezrin)
- RCOR1 (REST corepressor 1)
- RABGEF1 (RAB guanine nucleotide exchange factor 1)
- RPL38 (ribosomal protein L38)
- FERMT1 (FERM domain containing kindlin 1)
- ZEB1 (zinc finger E-box binding homeobox 1)
- PTP4A2 (protein tyrosine phosphatase 4A2)
- RAPH1 (Ras association (RalGDS/AF-6) and pleckstrin homology domains 1)
- GPAT3 (glycerol-3-phosphate acyltransferase 3)
- BRD2 (bromodomain containing 2)
- SRSF4 (serine and arginine rich splicing factor 4)
- CMIP (c-Maf inducing protein)
- SEC24A (SEC24 homolog A, COPII component)
- ASAP1 (ArfGAP with SH3 domain, ankyrin repeat and PH domain 1)
- ZFAND3 (zinc finger AN1-type containing 3)
- SDC4 (syndecan 4)
- RPS8 (ribosomal protein S8)
- WSB1 (WD repeat and SOCS box containing 1)
- SRRM2 (serine/arginine repetitive matrix 2)
- RPL26 (ribosomal protein L26)
- CSNK1A1 (casein kinase 1 alpha 1)
- RPL28 (ribosomal protein L28)
- FBXO11 (F-box protein 11)
- YWHAZ (tyrosine 3-monooxygenase/tryptophan 5-monooxygenase activation protein zeta)
- ECE1 (endothelin converting enzyme 1)
- NUP58 (nucleoporin 58)
- TGM2 (transglutaminase 2)
- SMAD3 (SMAD family member 3)
- RPL37 (ribosomal protein L37)
- CEP170 (centrosomal protein 170)
- CLTC (clathrin heavy chain)
- GSK3B (glycogen synthase kinase 3 beta)
- TPM3 (tropomyosin 3)
- RAB7A (RAB7A, member RAS oncogene family)
- RFFL (ring finger and FYVE like domain containing E3 ubiquitin protein ligase)
- YBX3 (Y-box binding protein 3)
- BIRC2 (baculoviral IAP repeat containing 2)
- B2M (beta-2-microglobulin)
- USP9X (ubiquitin specific peptidase 9 X-linked)
- KPNA4 (karyopherin subunit alpha 4)
- ADARB1 (adenosine deaminase RNA specific B1)
- PLAUR (plasminogen activator, urokinase receptor)
- MKI67 (marker of proliferation Ki-67)
- SPTAN1 (spectrin alpha, non-erythrocytic 1)
